LJP005 MDAMB231 24H-withaferin-a-3.33
Homo sapiens, Enrichr library LINCS L1000 Chem Pert

Set type: genes differentially expressed after treatment with a drug or compound
Resource: https://clue.io/

Up-regulated or higher (83):
DNAJB4 KLF9 RNMT HES1 KLF10 RAB32 TUFT1 GNA13 RIOK3 ASNS AKR1C1 HERPUD1 RGS2 SPTLC2 MMP19 RCAN1 DUSP1 GABARAPL1 DDIT3 WIF1 CFD GPC3 HMOX1 ID2 CD36
HSPA6 SAT1 GADD45B MCL1 ZFAND5 SFTPA2 WSB1 CHAC1 DUSP14 CRISPLD2 FRS2 NPC1 FOLR1 SFTPC PROM1 CDKN1A GLRX EZR ID3 BHLHE40 DNAJB1 DSP CTH SLC2A3 RYBP
FGG RIT1 SFTPB IFRD1 STC2 PCSK5 RBP4 IL1R2 MAP1LC3B CXCL13 FTH1 IGKV1-5 EGR1 GPM6B CITED2 HSPB8 RHOB LYZ PPP1R15A CD55 BAG3 ELL2 GADD45A HSPA1A VCAN
AQP1 ZFP36 CD24 DHRS2 NEU1 TRIB1 FOS MCOLN1

Down-regulated or lower (33):
- DLGAP5 (DLG associated protein 5)
- CDK1 (cyclin dependent kinase 1)
- CEP55 (centrosomal protein 55)
- RARRES1 (retinoic acid receptor responder 1)
- GPSM2 (G protein signaling modulator 2)
- CRIP2 (cysteine rich protein 2)
- CCND2 (cyclin D2)
- PCLAF (PCNA clamp associated factor)
- CDC25B (cell division cycle 25B)
- RRM2 (ribonucleotide reductase regulatory subunit M2)
- LAMB1 (laminin subunit beta 1)
- PTTG1 (PTTG1 regulator of sister chromatid separation, securin)
- TOP2A (DNA topoisomerase II alpha)
- MKI67 (marker of proliferation Ki-67)
- SLC25A4 (solute carrier family 25 member 4)
- TNS3 (tensin 3)
- NRP1 (neuropilin 1)
- JADE2 (jade family PHD finger 2)
- ASPM (assembly factor for spindle microtubules)
- TIMM9 (translocase of inner mitochondrial membrane 9)
- TPX2 (TPX2 microtubule nucleation factor)
- CCNB1 (cyclin B1)
- ZWINT (ZW10 interacting kinetochore protein)
- LGR4 (leucine rich repeat containing G protein-coupled receptor 4)
- CCNB2 (cyclin B2)
- NT5E (5'-nucleotidase ecto)
- KIF11 (kinesin family member 11)
- NUSAP1 (nucleolar and spindle associated protein 1)
- OLFM4 (olfactomedin 4)
- MCM3 (minichromosome maintenance complex component 3)
- CENPF (centromere protein F)
- ERLIN1 (ER lipid raft associated 1)
- CDC20 (cell division cycle 20)
